8-bromo-cGMP
Homo sapiens, Harmonizome dataset LINCS L1000 CMAP Chemical Perturbation Consensus Signatures

Set type: small molecule perturbation
Association: gene-small molecule associations by differential expression of gene following small molecule perturbation
Measurement: gene expression by L1000 assay

Decreased expression (4):
- IKZF1 (IKAROS family zinc finger 1)
- EPHB2 (EPH receptor B2)
- CASP10 (caspase 10)
- NFATC3 (nuclear factor of activated T cells 3)
